Set: oxprenolol-5871
Species: Homo sapiens
Database: Harmonizome dataset CMAP Signatures of Differentially Expressed Genes for Small Molecules
Set type: small molecule perturbation
Association: gene-small molecule associations by differential expression of gene following small molecule perturbation
Measurement: gene expression by microarray

Increased expression (97):
ABCB8, ACAN, ACSM3, ALDH3B1, AP1S1, CAPN9, CCDC181, CCN1, CCNO, CCNT2, CD47, CDK6, CDKN1C, CSF1R, CSHL1, CYLD, CYP17A1, CYTH3, DENND3, DICER1, DMRT1, DOK5, DZIP1, EPS15L1, F7,
FBXO31, FLT4, GPNMB, GRM8, HCG26, HNF4A, HSPB6, IKZF1, KCNAB1, KCNN1, KL, LAMA4, LMAN1, LMF2, LMNA, LOC729164, MANBA, MAPK7, MATN3, MFAP3L, MRM1, MTCL2, MTRF1L, NFKB2, OPRK1,
OR10C1, OSGIN2, PHC3, PIP5K1A, PLCH1, PPIL2, PPP3R1, PPP4R4, PROX1, PTCRA, PTGDS, PVR, RBMS3, REEP1, RNF6, ROM1, RPA4, RPL18, RPL35A, RPP25, RUNX1, SCARF1, SCIN, SCUBE2, SLC1A7,
SLC46A3, SP100, SPTBN1, SRGAP3, STBD1, STK16, SUGP1, SYK, TAF1, TAPBPL, TEX13A, THAP9, TLE4, TMEM231, TRD, UBA7, VAMP5, XAF1, XPNPEP1, YY1, ZNF345, ZNF74

Decreased expression (97):
- AAAS (aladin WD repeat nucleoporin)
- ACSF2 (acyl-CoA synthetase family member 2)
- ADAT1 (adenosine deaminase tRNA specific 1)
- APOLD1 (apolipoprotein L domain containing 1)
- ARMC6 (armadillo repeat containing 6)
- ATP13A2 (ATPase cation transporting 13A2)
- BBS10 (Bardet-Biedl syndrome 10)
- BEX1 (brain expressed X-linked 1)
- BICRA (BRD4 interacting chromatin remodeling complex associated protein)
- C6orf47 (chromosome 6 open reading frame 47)
- CCDC6 (coiled-coil domain containing 6)
- CCDC68 (coiled-coil domain containing 68)
- CCZ1B (CCZ1B vacuolar protein trafficking and biogenesis associated)
- CHKB (choline kinase beta)
- COG7 (component of oligomeric golgi complex 7)
- COMMD10 (COMM domain containing 10)
- CSNK1G3 (casein kinase 1 gamma 3)
- CYP7B1 (cytochrome P450 family 7 subfamily B member 1)
- DDX31 (DEAD-box helicase 31)
- DDX60 (DExD/H-box helicase 60)
- DHRS11 (dehydrogenase/reductase 11)
- DIXDC1 (DIX domain containing 1)
- DNAJB2 (DnaJ heat shock protein family (Hsp40) member B2)
- ELOVL4 (ELOVL fatty acid elongase 4)
- EPPK1 (epiplakin 1)
- ERMAP (erythroblast membrane associated protein (Scianna blood group))
- ERN2 (endoplasmic reticulum to nucleus signaling 2)
- EVPL (envoplakin)
- FAAP100 (FA core complex associated protein 100)
- FADS2 (fatty acid desaturase 2)
- FKBPL (FKBP prolyl isomerase like)
- FOXA1 (forkhead box A1)
- GATC (glutamyl-tRNA amidotransferase subunit C)
- GDE1 (glycerophosphodiester phosphodiesterase 1)
- GLDC (glycine decarboxylase)
- GLT8D2 (glycosyltransferase 8 domain containing 2)
- GTF2H2B (general transcription factor IIH subunit 2B (pseudogene))
- H2BC4 (H2B clustered histone 4)
- HOXB13 (homeobox B13)
- HOXC10 (homeobox C10)
- IMPACT (impact RWD domain protein)
- INTS11 (integrator complex subunit 11)
- KIZ (kizuna centrosomal protein)
- KLK6 (kallikrein related peptidase 6)
- LAMA5 (laminin subunit alpha 5)
- MCRS1 (microspherule protein 1)
- METRN (meteorin, glial cell differentiation regulator)
- METTL25B (methyltransferase like 25B)
- MINDY3 (MINDY lysine 48 deubiquitinase 3)
- MITF (melanocyte inducing transcription factor)
- MMP1 (matrix metallopeptidase 1)
- MNX1 (motor neuron and pancreas homeobox 1)
- MUL1 (mitochondrial E3 ubiquitin protein ligase 1)
- MVP (major vault protein)
- NADSYN1 (NAD synthetase 1)
- NRSN2 (neurensin 2)
- NUBP2 (NUBP iron-sulfur cluster assembly factor 2, cytosolic)
- NUDT2 (nudix hydrolase 2)
- OR7E47P (olfactory receptor family 7 subfamily E member 47 pseudogene)
- OTUD3 (OTU deubiquitinase 3)
- PGAP6 (post-GPI attachment to proteins 6)
- PIGH (phosphatidylinositol glycan anchor biosynthesis class H)
- PLEKHO2 (pleckstrin homology domain containing O2)
- PLIN3 (perilipin 3)
- POLE (DNA polymerase epsilon, catalytic subunit)
- PSMB8 (proteasome 20S subunit beta 8)
- PTPN6 (protein tyrosine phosphatase non-receptor type 6)
- RANGRF (RAN guanine nucleotide release factor)
- RASSF8 (Ras association domain family member 8)
- RBL1 (RB transcriptional corepressor like 1)
- RHOB (ras homolog family member B)
- RHOBTB1 (Rho related BTB domain containing 1)
- RPRD2 (regulation of nuclear pre-mRNA domain containing 2)
- S100A4 (S100 calcium binding protein A4)
- SIPA1 (signal-induced proliferation-associated 1)
- SLC25A23 (solute carrier family 25 member 23)
- SLC25A40 (solute carrier family 25 member 40)
- SLC27A5 (solute carrier family 27 member 5)
- SMU1 (SMU1 DNA replication regulator and spliceosomal factor)
- STAG3L4 (STAG3 cohesin complex component like 4 (pseudogene))
- SUZ12P1 (SUZ12 pseudogene 1)
- SYNPO (synaptopodin)
- TAOK1 (TAO kinase 1)
- TMC5 (transmembrane channel like 5)
- TMEM268 (transmembrane protein 268)
- TNFSF13 (TNF superfamily member 13)
- TRAIP (TRAF interacting protein)
- TRDMT1 (tRNA aspartic acid methyltransferase 1)
- TRMU (tRNA mitochondrial 2-thiouridylase)
- TTC17 (tetratricopeptide repeat domain 17)
- TUBA1A (tubulin alpha 1a)
- UBXN6 (UBX domain protein 6)
- USB1 (U6 snRNA biogenesis phosphodiesterase 1)
- WDR18 (WD repeat domain 18)
- ZNF232 (zinc finger protein 232)
- ZNF408 (zinc finger protein 408)
- ZNF552 (zinc finger protein 552)
